Set: LJP008 HEPG2 24H-CX-5461-10
Species: Homo sapiens
Database: Enrichr library LINCS L1000 Chem Pert
Set type: genes differentially expressed after treatment with a drug or compound
Resource: https://clue.io/

Up-regulated or higher (64):
- ADGRG6 (adhesion G protein-coupled receptor G6)
- AKAP12 (A-kinase anchoring protein 12)
- AKR1B1 (aldo-keto reductase family 1 member B)
- ALDH1A3 (aldehyde dehydrogenase 1 family member A3)
- ANK3 (ankyrin 3)
- ARL6IP5 (ARF like GTPase 6 interacting protein 5)
- ATP1A1 (ATPase Na+/K+ transporting subunit alpha 1)
- ATP6V0E2 (ATPase H+ transporting V0 subunit e2)
- BAX (BCL2 associated X, apoptosis regulator)
- BTG2 (BTG anti-proliferation factor 2)
- CCN2 (cellular communication network factor 2)
- CD9 (CD9 molecule)
- CHRDL1 (chordin like 1)
- CLU (clusterin)
- COCH (cochlin)
- COQ10B (coenzyme Q10B)
- CSGALNACT1 (chondroitin sulfate N-acetylgalactosaminyltransferase 1)
- CXCL14 (C-X-C motif chemokine ligand 14)
- DBN1 (drebrin 1)
- DDB2 (damage specific DNA binding protein 2)
- DDX3Y (DEAD-box helicase 3 Y-linked)
- DKK1 (dickkopf Wnt signaling pathway inhibitor 1)
- DUSP6 (dual specificity phosphatase 6)
- FABP4 (fatty acid binding protein 4)
- GLRX (glutaredoxin)
- GPM6B (glycoprotein M6B)
- GSDME (gasdermin E)
- HERC5 (HECT and RLD domain containing E3 ubiquitin protein ligase 5)
- HTATIP2 (HIV-1 Tat interactive protein 2)
- JAK1 (Janus kinase 1)
- KIZ (kizuna centrosomal protein)
- KYNU (kynureninase)
- LAMP5 (lysosome associated membrane protein 5)
- LGALS1 (galectin 1)
- MAFF (MAF bZIP transcription factor F)
- MAP1B (microtubule associated protein 1B)
- MET (MET proto-oncogene, receptor tyrosine kinase)
- MICALL1 (MICAL like 1)
- MLLT11 (MLLT11 transcription factor 7 cofactor)
- MMP7 (matrix metallopeptidase 7)
- MSX1 (msh homeobox 1)
- NEFL (neurofilament light chain)
- PDE4B (phosphodiesterase 4B)
- PIK3R1 (phosphoinositide-3-kinase regulatory subunit 1)
- PROM1 (prominin 1)
- PSD3 (pleckstrin and Sec7 domain containing 3)
- PTN (pleiotrophin)
- RPS27L (ribosomal protein S27 like)
- SERPINB6 (serpin family B member 6)
- SERPINE1 (serpin family E member 1)
- SFN (stratifin)
- SLC75A1 (solute carrier family 75 member 1)
- SLPI (secretory leukocyte peptidase inhibitor)
- SNCA (synuclein alpha)
- SOX4 (SRY-box transcription factor 4)
- SQSTM1 (sequestosome 1)
- TCIM (transcriptional and immune response regulator)
- TENT5A (terminal nucleotidyltransferase 5A)
- TFPI (tissue factor pathway inhibitor)
- TNFRSF10B (TNF receptor superfamily member 10b)
- TNFRSF21 (TNF receptor superfamily member 21)
- TOMM34 (translocase of outer mitochondrial membrane 34)
- TSPAN13 (tetraspanin 13)
- ZMAT3 (zinc finger matrin-type 3)

Down-regulated or lower (40):
- ACSL1 (acyl-CoA synthetase long chain family member 1)
- AZGP1 (alpha-2-glycoprotein 1, zinc-binding)
- CBFA2T3 (CBFA2/RUNX1 partner transcriptional co-repressor 3)
- COL15A1 (collagen type XV alpha 1 chain)
- CYP1B1 (cytochrome P450 family 1 subfamily B member 1)
- CYP2E1 (cytochrome P450 family 2 subfamily E member 1)
- ENPP2 (ectonucleotide pyrophosphatase/phosphodiesterase 2)
- ERBIN (erbb2 interacting protein)
- GALNT3 (polypeptide N-acetylgalactosaminyltransferase 3)
- GSTA1 (glutathione S-transferase alpha 1)
- HMGCS1 (3-hydroxy-3-methylglutaryl-CoA synthase 1)
- IGFBP2 (insulin like growth factor binding protein 2)
- IGFBP5 (insulin like growth factor binding protein 5)
- IPO13 (importin 13)
- KCTD12 (potassium channel tetramerization domain containing 12)
- MAMLD1 (mastermind like domain containing 1)
- MARCHF6 (membrane associated ring-CH-type finger 6)
- MSMB (microseminoprotein beta)
- MSMO1 (methylsterol monooxygenase 1)
- MXI1 (MAX interactor 1, dimerization protein)
- MYBL1 (MYB proto-oncogene like 1)
- NEB (nebulin)
- NFE2 (nuclear factor, erythroid 2)
- NSDHL (NAD(P) dependent 3-beta-hydroxysteroid dehydrogenase NSDHL)
- PHGDH (phosphoglycerate dehydrogenase)
- PRKD3 (protein kinase D3)
- PXMP2 (peroxisomal membrane protein 2)
- RREB1 (ras responsive element binding protein 1)
- SCD (stearoyl-CoA desaturase)
- SERPINE2 (serpin family E member 2)
- SMAD1 (SMAD family member 1)
- SPINK1 (serine peptidase inhibitor Kazal type 1)
- SPON1 (spondin 1)
- STMN1 (stathmin 1)
- SULF1 (sulfatase 1)
- TBL1XR1 (TBL1X/Y related 1)
- TENT4A (terminal nucleotidyltransferase 4A)
- TMEM176A (transmembrane protein 176A)
- TUBA4A (tubulin alpha 4a)
- UGDH (UDP-glucose 6-dehydrogenase)
